Organism: Homo sapiens
Source: Harmonizome dataset CM4AI KOLF21J CRISPRi Gene Perturbation Atlas
Set type: gene perturbation
Association: gene-gene perturbation associations by differential expression of gene A following perturbation of gene B
Measurement: gene expression by RNA-seq

Increased expression (241):
GJA4, SERPINE1, HORMAD2, VSTM2B, OR2AG1, AADACL3, SYCP3, FAM90A1, C6orf58, LILRB3, NFAM1, DGAT2L6, DCAF4L1, SLC16A13, LURAP1L, HTR6, FGF20, NPAP1, AKAP14, ZNF492, LRRC8E, LIPH, HPCAL4, SPINK2, FAM86B1,
FAM86B2, SHD, NPIPA5, CYP27B1, CFAP57, OLFML2B, BTBD16, ST8SIA4, KRTAP13-4, CD22, R3HDML, KIF2B, ASB5, DLX4, ASPA, TNFSF10, GYPB, CC2D2B, SLC23A1, CA9, C1orf146, CCT6B, ZNF324B, KCNE2, DCST1,
SPMAP2L, CCN3, MCHR1, RIPK4, LDB3, CXCL13, FMO3, SLC2A7, PROX2, TSPAN8, OR51M1, GRAMD2A, CPHXL2, MINAR2, CFAP144, TMSB15C, SYT15B, PNMA8C, MINDY4B, CFAP90, PEAK3, IHO1, CHCT1, ATP5MGL, SPATC1,
TBC1D9, VIT, TUBA3D, C1orf87, GABRB2, ACTRT3, OR2A25, FAM153A, LTC4S, GPR4, NKRF, AMBP, FAM43B, AXDND1, PRDM7, LRRC72, PABPC1L2A, FAM131C, ZFP3, SLC12A1, MYOC, TLR4, KCNAB3, C3orf80, GJA5,
OAZ3, XG, CCDC152, ENTPD8, CCDC158, CCDC183, IL11, IL17REL, CHI3L1, FICD, SMIM22, DIABLO, SYPL2, FOSB, OR13A1, KLK11, RAB3IL1, TSNAXIP1, ANKFN1, ARHGAP20, CDHR4, GCOM1, ETNPPL, LYG2, SLC6A17,
SLC11A1, CD52, CDC20B, EXTL1, LCT, OR56A4, SHOX2, IRGM, COX6A2, PCDHGA3, CH25H, PRDM9, SLC31A2, GALNTL5, TAS2R46, F2, CCNI2, ADAP2, ZNF404, STOML3, GBX2, DENND2D, CNGB1, ENO3, LPA,
KIF12, ASCL2, GALNTL6, IQSEC3, CD101, SHBG, TYMP, UTS2R, HK3, CD8B, LRRC18, LAMP5, ART3, ADIRF, IFI16, ITGA10, ABCB1, RBM24, IFNK, KIFC2, TMPRSS12, TPPP2, ANKRD53, S100A11, NTMT2,
PIGV, PLRG1, SNX17, CNTROB, CEP295, GRIK5, GLYR1, TMEM151B, PPT2, HLA-F, C3orf62, MINDY1, IQCJ, ENDOD1, RAPGEF3, CHRNA4, FIBCD1, PEX11B, H2BC8, NECAB2, GPRC5C, DGKG, FES, EFCAB5, KMT2C,
ZNF256, MKS1, CCL2, ATPSCKMT, PPP1CB, TMEM184B, ANKRD44, TSPAN16, THEM6, ITM2B, TRNT1, CHCHD1, DGKE, RPS23, NUDT16L1, GPR139, CCPG1, HAPLN4, BST2, ADGRB3, TAF5, PCDH18, NRDC, RIMKLB, KICS2,
CHORDC1, HDAC3, AGPAT1, CEP55, PLPPR1, ARPC1B, TESMIN, SMCR8, MRPL10, TCAF1, CORO7, CASP3, NAP1L1, NPTN, GLTP, L3MBTL1

Decreased expression (126):
PLCXD2, DECR2, DOCK8, ARHGEF28, CAMK1G, IFFO1, ADAMTS18, C9orf153, SPDYE21, PRNP, ZNF211, CLDN20, KCNN3, BET1L, GPRIN3, PKNOX2, ARSA, RPS6KA4, ZBED8, TGM2, BTN3A2, ATG9B, CORIN, USF1, RSPH1,
TMEM191C, DICER1, TSHR, SNPH, ZNF792, PLA2G10, PCDHB14, CACNA1G, FAM222A, SLC47A1, CDH18, MC1R, XKRX, NICN1, PELI3, PWWP3B, MARCHF9, CLUL1, GDPGP1, NUTM1, RFX8, PCDHB16, COX6B2, GREP1, MPZL2,
INHBA, ARHGAP9, TRIM68, GPR161, NARF, TMEM127, ECSCR, CCDC97, DYNLT3, TBC1D4, ROBO3, ZNF385C, LCA5L, RILPL2, SYT4, ARFGAP2, ZFP64, KBTBD4, CSTF3, DACH1, ELP1, NRG3, SHKBP1, BSN, OPRD1,
CALCB, BIN1, PRSS35, FAM151B, PLXNA3, TSPOAP1, IDNK, PARP4, DOCK10, ZNF25, APOBEC3B, RELL2, ELN, PPP1R14B, NMRK1, ZNF717, CEP83, FOXP4, PACSIN1, SPATA21, CDK10, STEAP3, TSACC, CREB3L2, ELK3,
POLM, ATP6V1C2, FOXP1, LTV1, FMNL3, GOSR1, PLEKHH3, ZNF516, MAML3, INO80E, N4BP2, PHETA2, SYT12, MORN3, DBP, GMPPA, RTKN, U2AF2, DHFR, INIP, HPS4, AURKB, PALB2, HTRA2, DDX19A,
ONECUT1

Gene list: TIMP3
TIMP metallopeptidase inhibitor 3. This gene belongs to the TIMP gene family. The proteins encoded by this gene family are inhibitors of the matrix metalloproteinases, a group of peptidases involved in degradation of the extracellular matrix (ECM). Expression of this gene is induced in response to mitogenic stimulation and this netrin domain-containing protein is localized to the ECM. Mutations in this gene have been associated with the autosomal dominant disorder Sorsby's fundus dystrophy. [provided by RefSeq, Jul 2008] (NCBI Entrez Gene Database, 7078)
